Screen: Cell-essential genes in NCI-H1869
Species: Homo sapiens
Database: BioGRID ORCS
Description: Genes with a Scaled Bayesian Factor (BF) greater than 0 were identified as fitness genes (hits) for this cell line in this CRISPR screen. The modified BAGEL analysis computed gene-level BFs by the sgRNAs by averaging them instead of summing them. A 5% FDR threshold was used.
Cells: NCI-H1869 (Lung Cancer Cell Line)
Setup: Timecourse, 14 Days
Phenotype: cell proliferation
Library: Human CRISPR Library v.1.1 (CRISPRn, knockout, Cas9)
Format: Pool, negative selection
Genes scored: 17995
Analysis: BAGEL
Hit criterion: Score.1 (Bayes Factor) > 0.0
Study: Behan FM (2019), PMID 30971826

Hits (1568):
RPLP2, NAA38, TMED7-TICAM2, RPL12, RPSA, CFAP298, ANAPC1, RINT1, CCT3, PCBP1, SENP6, TRAPPC1, TAF6, ARL2, VIRMA, SEC61A1, RPL7, PGAM4, RPS5, GINS2, RRN3, TSG101, TOP2A, POLA2, TMED10,
SMU1, PRPF19, PUF60, PSMA2, PSMB4, GTF2E2, SEL1L, RPL36, UBE2I, GPKOW, KIF23, CCNK, PCYT1A, CDT1, ATP6V0D1, RPL24, SRSF3, RUVBL2, CDC7, WDR33, POLR2C, EIF1, RPL27A, PAFAH1B1, GINS1,
COPB1, MAK16, TSR2, GTF2B, CENPM, XAB2, CENPC, NOP58, ARFRP1, PHB1, EIF4E, MFAP1, RANGAP1, PSMD11, ESPL1, CCND1, NIFK, CDC16, LSM7, RPL21, PPWD1, TRAPPC3, TTC27, SMC4, CLP1,
RPS11, HMGCS1, ECD, GTPBP4, NSF, COPB2, RBMX, RPL11, RPS8, MCM7, WDR43, PSMC2, SIN3A, HEATR1, RPL30, INTS11, SUPT16H, YRDC, USP39, UBL5, UBIAD1, UBA52, TUBGCP4, THOC2, SRSF2,
SRP54, SPC25, SPC24, SNRPG, SNRPF, SNRPE, SNRPD3, SNRPD1, SNRPA1, SF3B5, SF3B3, SF3B6, SF1, RPS7, RPS4X, RPS29, RPS28, RPS23, RPS21, RPS20, RPS18, RPS15A, RPS15, RPS12, RPL5,
RPL37A, RPL34, RPL31, RPL3, RPL26, RPL23, RPL19, RPL18A, RPL17, RPL15, RPL13, RPA3, RGPD6, RAN, PSMC4, PSMB6, PSMA6, PSMA3, PRPF31, PRELID1, POLR2K, POLR2F, POLR2B, POLR2A, POLD1,
PLK1, PHF5A, PHB2, PCNA, ORC6, NPIPA5, SNU13, NEDD8, CIAO3, MED6, LSM5, LRR1, KIF11, HSPA9, HNRNPL, H2BC7, FAM86B1, EIF3B, EIF1AX, EFTUD2, DTL, DNAJC9, DHDDS, CPSF3, CDC27,
BIRC5, BCL2L2-PABPN1, AURKB, ATP6V0C, ANAPC10, ACTL6A, RPS3, PSMD12, NPLOC4, RRM1, PRPF38A, EEF1A1, SARS1, EIF3D, DYNC1I2, MDN1, PSMB3, DYNLRB1, CHEK1, PPP1R8, SACM1L, SUPT5H, SPOUT1, NUP155, RPS19,
PSMA7, BRIX1, MED20, CKAP5, EIF3A, MED14, YIPF5, SRSF7, SOD1, LSM2, NBAS, INTS6, TPX2, RPLP1, TANGO6, MCM2, ATP6V1A, SUPT6H, GPN2, MED11, MED4, LUC7L3, PSMA1, IGBP1, EEF2,
ERCC3, RTF2, VCP, EXOSC6, SNRPB, MTBP, SRP19, RPL8, CDC20, MED22, VMP1, SCAP, GSPT1, CDK1, PRMT1, SF3B4, BRD2, CNOT3, TM9SF2, HAUS1, ZC3H13, PAM16, EIF4A1, DARS1, PKMYT1,
TCP1, ACTR10, SNAPC4, AARS1, SSU72, COPS6, RBM17, CCAR1, PRELID3B, SEC13, ABCE1, RPL23A, PHAX, CSE1L, SF3A3, ACTR2, CCT6A, WEE1, SYMPK, RCC1, HNRNPU, EIF2B2, TRNT1, YJU2, IER3IP1,
BYSL, UFD1, DTYMK, EXOSC9, PNN, SRBD1, NUP93, ABCB7, RBX1, ALYREF, RRS1, KIN, LSM3, ICE1, U2AF2, AAMP, RPL32, TMED7, PRPF40A, EIF4A3, GNL3, UBTF, TUBA1B, CTDP1, XRCC6,
TICRR, HNRNPK, CRNKL1, FIP1L1, KRR1, NIP7, RSL1D1, LSM4, RACK1, PSMB5, LARS1, SRP72, SNRNP27, NEDD1, SRSF1, SLC35B1, ANKLE2, PSMD2, PSMD3, BNIP1, NUP214, PSMD6, SYS1, USP5, WDR70,
INCENP, ANAPC4, TRIM37, DONSON, WDR75, VPS25, ILF3, TFIP11, PSMB2, MAD2L1BP, MED31, PSMC6, SDE2, RFC4, HSP90B1, NRDE2, COPG1, POLR2H, DDX3X, EIF6, NOP16, PRPF4, SKP1, RPAP1, POLR3A,
SART3, NUS1, CCT8, NUP133, NAT10, ERH, CLSPN, NKAP, CSNK2B, POLR2G, NCBP1, H2BC3, RNPC3, PELO, DDX47, EIF2B4, DDX21, WDR25, MCL1, RPF2, ELL, DHX15, NARS1, PFDN6, THOC3,
ARMC7, MEPCE, INTS9, YARS1, TRAPPC8, GRPEL1, RPL7L1, LYRM4, SCYL1, SF3B2, GMPS, DDX56, XRCC5, VPS28, MCM5, CDC23, PRPF38B, DHFR, DUT, SNRNP25, NUTF2, CRKL, DHX9, RRM2, RNF113A,
TPR, PABPN1, MAD2L1, NOTCH2NLA, AQR, RAD21, SCD, RPL10A, CSTF3, RPA1, THOC5, UXT, CDC26, PTAR1, SNRNP200, DHX8, CDC123, PSMC3, NVL, 729574, U2AF1, WDR82, MAT2A, POLR2E, HNRNPH1,
CDC5L, PSMD4, H2AC14, MCM6, PSMB7, CDK11A, KARS1, TUBGCP2, SKIC8, CDC45, LCE1E, SRRT, HAUS7, DDX20, EMC3, PGD, UPF2, FAM50A, USPL1, URI1, DERL2, POLR2I, CDK9, STT3A, TRAPPC11,
SRPRA, NUP205, POLR1F, CENPK, NAPA, AKIRIN2, HAUS6, PSMA5, DAD1, DDX18, BRF2, CCT4, PPP1CB, SEC61G, CWC22, EIF2S3, RPL18, RABGGTB, COPZ1, VDAC1, GUK1, NPAT, TUBGCP3, IMP3, DHX37,
COPA, DYNC1H1, GARS1, CDC40, RBBP6, RUVBL1, GTF2E1, RFC5, CHMP6, PSMD1, PSMD14, RPS9, NUDT21, TOPBP1, GINS4, POLR2L, RPA2, CDC73, KPNB1, PWP2, SDAD1, FECH, TTI1, RPS16, SDHC,
ILF2, SLC7A6OS, COG1, SCFD1, TXNL4A, CPSF2, CENPN, TTC1, RPL14, PSMB1, PRIM1, CTNNBL1, CHMP2A, CCT2, SNRPD2, POLR2D, DDX10, PSMD13, RIOK2, RAB1A, PPIL2, EIF3I, UTP20, PLRG1, HMGCR,
HAUS5, PES1, POMP, GTF2A2, INTS1, PTK2, RAE1, NUP88, TNPO3, UROD, UBAP1, MVK, BRF1, ABT1, PMPCB, PCBP2, SNW1, ATP6V1G1, MT1E, HSPE1, RPL6, HCFC1, PDCD7, CHERP, NOP56,
FARSA, YKT6, MED27, HNRNPC, PPP1R10, NUF2, SMC3, TRAPPC2, NCBP2, EXOSC4, CCT7, H2AC17, BCAS2, SF3A2, FAM32A, NUP160, VARS1, RPS13, EIF3J, TAF1, QARS1, EIF4G1, AHCTF1, INTS2, CDC6,
FNTA, THOC7, DIMT1, ATP6V1D, BUD23, MAGOH, BUB3, H2BC9, SON, POLR3B, TAF10, PRPF8, EMC7, PFDN2, TGS1, SRP68, POLD3, H2BC4, RPL4, POLE2, EPRS1, ZNF335, MED21, SAP30BP, MED26,
RPL27, TIMELESS, MZT1, PPIL1, SF3A1, MCM4, RPS14, EXOSC7, DDX24, DHX16, CLNS1A, MED28, CHAF1B, EXOSC2, TIMM23, TUBG1, CPSF1, TRIM49D1, ORC1, SPDL1, CENPA, CCNH, ZC3H8, CENPW, TTK,
ATP5MG, PABPC1, CPSF6, TBC1D3F, KAT8, DBR1, ANAPC2, EXOSC3, RACGAP1, GPN1, BMS1, RAD51, TUBA1C, ZC3H18, DNAJC8, POLR3E, ARPC4, ANAPC5, RPS27A, ARMC5, RPL13A, SLU7, EIF5, SFPQ, TARS1,
EIF3F, SETD1A, NFYC, PPP1R11, UTP11, NAA50, STX18, PAX8, VCY, RAB1B, PNISR, RPS2, PRC1, CSNK1A1, INTS7, FARSB, DDX54, TINF2, WDR77, CARS1, NOL7, ZRSR2, HAUS4, TAF12, TBC1D20,
HAUS3, CTCF, MTREX, RPL22, EIF2B5, SS18L2, NUBP1, PPIL4, UBE2C, NSL1, USP37, PPP1R12A, EIF2B3, CACTIN, WDR36, POLR3F, KRTAP9-4, INTS8, RPLP0, CCT5, DDB1, RIC1, WDR3, DNAJA3, NOL10,
MTOR, MBTPS1, MED30, ESS2, EIF3C, GOLGA6A, DMAP1, MIMS1, DDX46, U2SURP, TOP1, RPL35, BET1, THAP1, YBX1, PLK4, PPP4C, KRTAP5-10, BRD4, RBM42, PRPF39, H2BC15, USP10, FCF1, SMC2,
SSRP1, RNMT, GBF1, INTS5, COG3, PI4KB, ATL2, BDP1, ARL1, PREB, OSTC, TIMM13, RCL1, DDX27, SNAPC1, KRTAP5-6, RPS6, RAC1, RFC3, TRRAP, HINFP, RARS1, DIDO1, RBM25, PGGT1B,
RBBP8, MECOM, DDX59, GRB2, SYVN1, XRN2, RPL35A, PNO1, NUP85, GABPA, IK, H3C13, NCAPD2, DDX23, ALG11, ISY1, PSMC1, DKC1, LCE1F, EIF5B, LTO1, PDCD11, RPF1, COPS2, CTR9,
IPO13, NSA2, RPL36A, HTATSF1, KRTAP4-11, ISCU, ATP6V1B2, CHAF1A, TXN, FCGR1BP, SNRPB2, SNRNP70, RFC2, KANSL2, NOP2, USE1, TRAPPC5, MED17, EXOSC8, RBMX2, MARS1, NGDN, NOP14, CENPE, GOLT1B,
RPAP3, TUT1, ARPC2, WAPL, GTF3C1, PRPF3, MAGED4, HSPA8, VPS37A, NOL6, RBM5, ATP6V1F, TRAPPC13, RBBP5, NUP58, ZCRB1, TAF7, PCID2, RPL7A, NUCLEOLIN, WBP11, NELFCD, WDR5, TUBGCP6, FBXW11,
WARS1, PTPN23, ATRIP, CAPZB, EIF2S1, PISD, MCM3AP, WTAP, SAP18, FDX2, NELFE, RPS24, GINS3, PRPF6, ATP6V0B, RRP9, EBNA1BP2, CENPL, ZNG1A, TBL3, MMS22L, NCAPG, NMD3, SRSF11, MASTL,
CRCP, TMEM258, INTS3, GTF3C2, KRTAP4-2, CNOT1, SPTLC2, PTTG1, DDOST, UBA1, ZCCHC9, NUDC, CLASRP, PSMA4, GTF2A1, GOSR2, EIF3M, YPEL5, RPTOR, YAE1, TRIP13, UBE2N, H2AC18, RHOQ, RBBP4,
SMNDC1, UTP15, INTS4, ELOB, ATP6V1C1, SAMM50, SRSF10, RPS10, TVP23C, CTAGE9, EIF2S2, RAB3GAP2, RIOK1, PWP1, SNAPC3, METTL14, FBXO5, TRNAU1AP, THOC1, RRP15, RBM10, DOHH, FAM168A, PMF1-BGLAP, MPHOSPH10,
GET4, POLE, SRRM1, DHX36, TOMM40, TERF1, MCM3, ABCF1, UBE2S, ARMH3, MED19, ATP6V1H, YTHDC1, GLE1, DHFR2, INO80, AFG3L2, SDHD, H2AC20, MYC, CHD4, HBS1L, PPP1R2, POLR3H, SYF2,
UBB, PPP1R15B, POLA1, MED10, NAPG, NOC2L, RTF1, RPS19BP1, SOX17, NHP2, ZNF407, TCERG1, RNGTT, CTPS1, LAS1L, IFITM3, NAA10, BANP, NELFA, AATF, PMF1, ZMAT5, CENPI, TAF5, MED13L,
RSL24D1, CDAN1, MED7, BOP1, EIF3E, GTF2F1, ELOC, NUP62, POLR3K, PRP4K, GPS1, GEMIN5, GNL2, ASPM, TMED2, USP36, RBM33, PRPF18, LIN52, RRP7A, ZNF207, EIF3CL, RAD17, BCAP31, BCCIP,
SBNO1, ATP6V1E1, ETF1, ATP1A1, PCF11, ARGLU1, DHX33, LTV1, BANF1, TMEM167A, SPCS3, MRPS21, TRMT112, PDRG1, UTP25, H2AC19, FBL, CIAO2B, PPAN, GMPPB, ZNF830, SMG7, TVP23B, SUPT4H1, RABGGTA,
DSCR4, BACC1, CDCA8, HAUS2, SMG5, MIS12, NLE1, ZBTB35, CDC37, EXOSC5, TTF1, RER1, YAP1, EIF5A, FERMT2, CEBPZ, TUBB, TAF2, DNAJC17, DPY30, MRPL34, SAE1, ZNG1C, NUFIP1, H2BC11,
TVP23C-CDRT4, HUWE1, PQBP1, POP5, GTF2F2, ALG1L1P, KNL1, RNPS1, TOMM22, RFC1, ISG20L2, TTI2, PFDN5, PRR13, SUDS3, GNA13, SUCLA2, INTS15, MRPS14, CDK7, WDR12, SLBP, LSM6, CDC42, SKA2,
LIN9, XPR1, SNF8, LRRC37A3, GNL3L, NOB1, ATP5PO, HARS1, ACIN1, MBTPS2, EMC4, TIPIN, PTPN11, MED18, PAK1IP1, TAF13, RPL38, VPS13D, PDSS1, SPCS2, IMP4, NUP54, INTS12, SLC39A7, JTB,
NUP153, GYPB, BCL2L1, ADSL, SRCAP, ATP6AP1, BRPF1, GTF3C3, SMARCE1, CCNL1, EEF1B2, NDC80, NFYB, POLR3C, TONSL, FSAF1, RGP1, SRFBP1, COG6, KRTAP5-1, ATP5F1B, LONP1, COX7B, LCE2C, LCE2D,
AGAP6, UBE2G2, SEM1, PRMT5, NAA20, SPDYE1, COPE, ATP5F1A, GEMIN7, ANAPC11, HJURP, POLR1C, COPS8, COG8, ASCC3, MCRS1, FAF2, SREBF1, CXXC1, AURKA, POLR1A, H3C14, RBM8A, SRP9, VPS18,
HAUS8, TMEM183A, HSP90AA1, PMPCA, HSPA5, DNTTIP2, FAM25A, PSMD7, FKBP1A, NELFB, HNRNPD, NOL9, KRTAP5-11, FASN, KIF14, BUD31, CCDC59, RBM39, MARCHF5, NUMA1, UGP2, ZNF492, ARCN1, MED9, ATP2A2,
LSG1, BCLAF1, PDE6H, ZMAT2, YY1, YIPF3, HSPD1, SMG1, H2AC6, RBMXL1, VPS29, DCTN3, GPN3, BORA, GGTLC2, GOLGA6B, GTF3C4, CNOT11, DSN1, TRAPPC2L, DCP2, RBM48, DUXA, MRPS5, SNAP23,
ARID2, ZPR1, ZBTB17, TUBG2, KYNU, MMGT1, PSMD8, DROSHA, CNOT7, TYMS, SNRNP35, SLC25A3, CEP290, PDAP1, NDUFB3, BRCA1, ZNF431, RRP1, RPP38, KANSL3, CCDC144NL, HAP1, TAF8, LCE2A, SKA1,
RNF20, UBA2, OSBP, NAA25, DCAF15, XPO1, POP7, DCTN2, TBCD, FAM204A, PSMG3, EMC1, KIF4A, POP1, RAMAC, NDUFAF1, DEXI, NOP53, RBM19, CT83, ERCC2, FAR2, ZNF141, PPP1CA, INTS10,
CRIPT, BIRC2, NFS1, PRAMEF6, NPM1, DGCR8, FAM86C1P, ALDOC, BUD13, CELSR2, MCM10, TBCB, NCAPD3, NUP98, PPIE, MRPL35, CTNNB1, C19orf25, LENG8, DDX51, TMA16, COG7, SRP14, NRF1, YJU2B,
CIAPIN1, RBM22, SGO1, NCF1, COPS4, DDX39B, SMC1A, FBXO17, PPIAL4G, BUB1B, TAF1C, STRAP, MED24, ATP6AP2, SGMS2, FAU, MT1B, H2AJ, MED12, RUMY4, ATP5F1D, NAA15, DDA1, SNUPN, CPSF4,
NDE1, HNRNPM, NACA, PNPT1, GEMIN8, COX17, H2BC6, H2BC13, ARFGEF1, CENPT, EIF5AL1, KANSL1, ATG3, NDUFB9, SDHB, SNRPC, APC, LSM12, EGFR, LGALS9C, CERT1, MAEA, ANGPTL5, CRLS1, H2BC8,
CHCHD3, URB2, NOL12, FITM2, RAD51C, BARD1, H3C15, BTAF1, RMP64, UTP4, TSLIG1, IARS2, RSPH10B2, DRD5, MPHOSPH8, ZNF559, ISY1-RAB43, HMGA1, CCDC174, XAGE3, MRTO4, RSPH9, POLR1B, NDUFAF4, SFSWAP,
H3-4, POLD2, C6orf89, NIPBL, KRTAP9-6, H2BC5, SCAF1, OGDH, ZNF91, LUC7L2, MRPS10, SLC25A38, UTP23, SEH1L, UBE2NL, LGALS9, BAP1, FMC1-LUC7L2, PLG, CRIPTO, SNRNP48, RPE, NUP107, NDUFS8, COMP,
NISCH, MESD, CKS2, ALG2, GGTLC1, DMRTC1, ALG10B, RAB18, TOR1AIP2, EMC2, UBE2L3, PLGLB2, DHX38, FNTB, MIS18BP1, TRIM61, EGR2, GCSH, KCNJ9, NOM1, ACACA, COPS5, SMG6, RGS2, CMC1,
KRTAP5-3, KRTAP5-8, KRTAP10-4, CCNA2, NDUFB1, SUGT1, H2AB1, SLC25A41, TRMT5, RPL37, GPX4, HPCAL1, CWC25, NDUFB10, ARL11, CCDC144A, SALL1, KRTAP21-1, PDCD2, TAS2R10, ACTG1, ZNF574, KIFBP, NUDT4, ZC3H3,
CEP192, COXFA4, TUBGCP5, ITPK1, AVEN, OXA1L, ZFC3H1, NT5C3A, EMC6, NFYA, ADAR, CORO6, TAF1D, STAG2, CSTF1, AFG2A, RPAP2, NOLC1, PRDX2, DIS3, ELK1, RRP12, MUS81, TRAPPC4, UPF1,
TEX10, SSB, MIXL1, IMMT, CD8B, YWHAZ, RPRD2, ORC5, GLRX5, ELP4, PEX3, ELMO2, UBA6, ATP5PF, SCNM1, ACAP2, ACTR3C, TELO2, SNAPC2, IGLON5, ACTR6, PRB1, GTF3A, POT1, PPP1R7,
ETFRF1, EIF4G2, ZNF705G, ACHE, GTF2H2C, CIT, MRPS34, TAF4, UQCRH, RCE1, KRTAP19-6, HOXD13, SMARCB1, CYB561D2, TBCC, SNAPIN, CD3D, RAB14, MTFMT, GIGYF2, ADSS2, PDE4DIP, OGT, HGS, NUPR2,
ZNHIT2, PTMS, SLC25A26, ORC4, SNIP1, RELA, MRE11, WDR73, SUMO1, CXCL2, TAMM41, OTUD1, ATP5MF, PLA2G4B, PTPMT1, TRAF2, PPP2R3B, ECT2, GZMA, UNC50, UXS1, DDX19A, PRAMEF13, RABL3, NOP10,
EXOC7, SUPV3L1, INTS14, BTBD6, EIF1AY, BZW1, INS, NDUFA13, OTOP1, RPP14, TXNL4B, KRTAP4-6, ABHD17B, HDAC3, NCAPH, MRPL45, ESF1, MS4A7, EYA3, MYLIP, PFDN1, MFN1, OIP5, ACAD8, USP8,
EXOC3, F8A3, COX6A1, BRD7, TSR1, TCEAL3, NOC4L, EIF3H, POP4, BCL2L12, POM121C, KRTAP4-8, KRT31, DDX41, SVBP, TBC1D10C, PSMG4, NOP9, DDN, ERCC6-PGBD3, USP1, C19orf48P, SOX30, MED8, MYO1H,
AK2, ZNF658, RAP1B, MARS2, RBM26, SURF6, LSM14A, NRAS, SEC63, PTBP1, COQ4, PRB4, ZNF69, ZNF486, HNRNPA1L2, DENR, IPPK, BUB1
